Ifn-B Treatment Primary Hepatocytes GSE149497 1
Mus musculus, Enrichr library RNAseq Automatic GEO Signatures Mouse

Study: GSE149497
Set type: genes differentially expressed between conditions of a GEO RNA-seq study

Up-regulated or higher (250):
Rnf19b, Cmpk2, Slfn5, Gbp10, Oas1a, Sptlc2, Il1rn, Slfn9, Lrig1, Plk2, Usp47, Oas1g, Pttg1, F11, Thrsp, Tut4, Carhsp1, Zfas1, Oser1, Tgtp1, Csf1, Bcl2l14, Serpinb9, Cxcl9, Mx1,
Ifi204, Enpp4, Spats2l, Samhd1, Creld2, Trim21, Cited2, Ifit1, Dtx3l, Blnk, Ogfr, Stk38l, Psmb10, Eif2ak2, Parp3, Hap1, Gbp3, Helz2, Atp10a, Nampt, Slfn8, Slc4a11, Mov10, Igsf8, Oas2,
Rab5c, Ifih1, Rbm43, M6pr, Laptm4a, Zc3hav1, H2-T23, Lgals8, H2-K1, Selenow, Cnot6l, Ccn2, Nt5c3, Tdrd7, Gbp11, Cndp2, Trex1, Psmb9, AIM1, Parp12, Rnf14, Cd47, Apol9b, Ehd4, H2-Q7,
H2-D1, Ifit3b, Cldn4, Clic4, Iigp1c, Zbp1, Arel1, Med21, Ccrl2, Tap2, Tor1aip2, Ddx60, Naa20, Id3, Itm2b, Sp100, Ankrd1, St3gal2, Asap3, Trim34a, Stat1, Flt4, Gbp6, GM42641, Psmb8,
Ifi44, Dop1b, Ttr, Gbp7, Nectin2, Trim26, Apof, Ppa1, Ces2e, Thbs1, Bst2, Rtp4, Stat2, Gm5431, Serpina3n, Aftph, H2-T10, Uba7, Ly6e, H2-Q4, Gvin4, Oasl1, Hcar2, Whamm, Trim30a,
Isg20, Tap1, Lama3, Lgals3bp, Ifi211, Dennd6b, Trim12a, Hk2, Tapbp, Ly6a, Rhpn2, Trim25, Mx2, Nmi, Smox, Hip1r, Mlkl, Npc2, Dhx58, C2, Smg7, Cflar, Pnp, Usp3, Pvr,
Gbp2, Iigp1, Tor3a, Btg2, Slc6a6, Usp18, F11r, Lgals9, Cd68, Nub1, B2m, Serpine1, Il18bp, Usp25, Nlrc5, Azi2, Lnx2, Ifit3, Csrnp1, Xdh, H2-Q5, Apol9a, Irgm2, H2-Q6, Cxcl10,
Cxcl11, Xaf1, Irgm1, Gm12250, Irf5, Slc25a22, Tmem140, Igtp, Mdm2, Stard5, Tlr3, Tbrg1, AI607873, Herc6, Ptpn13, Hspb8, Irf1, Got1, Hspb1, Baiap2, Ube2l6, Tut7, Pml, Irf7, 9930111J21Rik2,
Tlr2, Pnpt1, Trim12c, Dusp10, Pnpla7, Cmtr1, Zfand2a, Phf11d, Parp11, Ifitm3, Mpeg1, Inpp1, Ifi47, Ubc, Aida, Trim30d, Rsad2, Znfx1, H2-T22, Tcirg1, Ubap1, Grn, Parp10, Daam1, Atf3,
Samd9l, Adar, Rnf135, Tmem184b, Oas3, Ifi35, Tmem106a, Gbp9, Parp14, Bhmt, Cast, Tent5a, Cd274, H3f3b, Ifit2, Daxx, Tor1aip1, Psme1, Parp9, Rnf213, Plod3, Trafd1, Rigi, Isg15, Oasl2

Down-regulated or lower (250):
Cp, Lcp1, Idh2, Pros1, Lonp1, Abca1, Serpinf2, Slc7a2, Map4k4, Cpn2, Tpm1, Cth, Chchd10, Scd1, Zfp704, Gpx4, B230219D22Rik, RP24-560O24.2, Plpp2, Nrn1, Cpe, mt-Nd4, Stard10, Hsd17b4, Ifngr1,
Slc7a11, Nid1, Usp24, Dstn, Abcc2, Phgdh, Fmo5, Stmn1, Selenbp2, Smoc1, Cbs, Ambp, Gnpnat1, Ptbp1, Hs6st1, Gpx1, Fads6, Tubb5, Slc26a1, mt-Cytb, Dhcr24, Acmsd, Lrg1, Col4a2, Ccl9,
Hpn, Cenpb, Flna, Tagln2, Deptor, Tpcn1, Lgals1, Hsd17b13, Papss2, Ptprd, Ugt2b36, Col18a1, Ppip5k2, Marco, Reep6, Dennd11, Itpr1, Dlc1, Loxl2, Tacc1, 2200002D01Rik, Tmsb4x, Nt5e, Cmtm4, F5,
Tmem176a, Antxr2, Tkt, Sox4, mt-Nd5, Zbtb20, Ugdh, Tmem150a, Hspa5, Gjb1, Tnfaip2, Ak4, Tmem176b, Vcl, Slc20a2, Apoa4, Nbeal1, Cldn2, Pcyt2, Klhl24, Cyb5b, Gsta3, Gckr, Slc16a2, Crot,
Fat1, Chd3, Hadh, mt-Nd1, C3, Nedd4, Cdo1, Tmem97, Anpep, Ndrg1, Vat1, Ddb1, Itga6, Golm1, Lrp1, Prdx3, Gstm3, Man2a1, Pccb, mt-Co1, Serpina10, Cxcl1, Psat1, Atrnl1, Nes,
Sorbs2, Sardh, Shmt2, Stbd1, Nedd9, Epas1, Psd3, Gstm1, mt-Nd4l, Tmem37, mt-Atp6, Atf5, Fgfr4, Crp, Adk, Iars1, Cald1, Clu, Acad11, Ptprf, Ephx2, Aqp8, Cfh, Txnrd1, Fndc4,
Cpb2, Sfxn1, Limd2, Rida, Rapgef1, Gtf2i, Slc25a39, Alcam, Slc38a3, Elovl7, Osbpl8, Lpp, Agrn, mt-Nd2, Slc4a4, Kif1b, Agl, Tm4sf4, Nsmf, Sesn3, Ndrg2, Steap4, Plxnb1, Gpt2, Dmpk,
Tmt1b, Clmn, Tle3, Selenop, Tfcp2l1, Acat3, Glyctk, Tubb2b, Apob, Orm2, Eno1, Gsta4, Lpgat1, Adtrp, Hjv, Dbi, Sh3bgrl, Creg1, Gstm2, Gpt, Hmgb3, Hsd17b2, Plec, Flnb, Idh1,
P4hb, Lcn2, Stap2, Col4a1, Qprt, Vps13b, Pabpc4, Serpina7, Calr, Wfdc21, Mlec, Lyz2, Onecut2, Gldc, Igfbp4, Neurl1a, Itih5, Hp, Nat8f2, mt-Co3, Cd36, Cdk6, Gjb2, Colgalt1, Aldh1a7,
Tuba1a, Spint2, Abcb4, Phldb2, Rapgef4, Gclc, Glud1, Tsku, Gm15280, Kynu, Plpp3, Spp1, Sprr1a, Sord, Idi1, Vps13c, Rpl3, Lpl, Tmem106b, Itih2, Net1, Cachd1, Trf, Gfra1, Nsd2
